Organism: Homo sapiens
Source: Harmonizome dataset Tahoe Therapeutics Tahoe 100M Perturbation Atlas
Set type: drug perturbation
Association: gene-drug perturbation associations by differential expression of gene following drug perturbation
Measurement: gene expression by RNA-seq

Increased expression (100):
EEF1G, EEF2, KCNMA1, TRIO, CD44, SOD2, MYH9, NAV2, PGK1, NDRG1, GRIN2A, SFTPA2, GBE1, HIVEP2, NAMPT, MT2A, SPTBN1, FTH1, FLNB, P4HB, CCNL1, TGFBI, AGAP1, ADM, LDHA,
HDAC9, ZMIZ1, CDH13, FNIP1, LOXL2, HERC4, COL5A1, PABPC1, KYNU, BACE2, UGCG, MYOF, FLNA, BNIP3, STC1, ARRDC3, EGFR, SLC38A2, SMG1, FMNL2, PRELID2, PPARD, TMEM132D, RND3, MAGI2,
FNDC3B, DOCK5, CALR, HMGA2, ELL2, YEATS2, HSP90B1, TRIM25, NR3C1, MMP12, SEPTIN9, SIPA1L1, SNX9, MT1X, MACF1, ZBTB38, ZC3HAV1, VAC14, PHLDA1, UBAP2, EEF1A1, ITPR3, HSP90AA1, FOXO3, ABCA5,
GDF15, CADM1, RUNX1, TNS3, PFKFB4, IARS1, CPEB4, CDK19, STC2, ERO1A, GALNT2, ITGA2, ZNF638, ZHX2, PITPNC1, NT5C2, NEDD4L, NONO, AFF3, ABTB2, LOX, SPSB1, RBMS3, MBNL2, COL6A3

Decreased expression (100):
VIM, FRMD4A, FTL, TMSB10, VCL, FN1, EGR1, ITGB1, IER3, PTMA, BICC1, HSP90AB1, SERPINE1, IGFBP3, TOP2A, CENPF, SCD, SPARC, EDIL3, TXNRD1, ARL6IP1, VCAN, IFIT3, AHNAK, PARP14,
TMSB4X, MKI67, TPM4, YWHAZ, PALLD, ANLN, PHLDB2, HLA-B, GLIS3, CALD1, TAX1BP1, RPS8, YBX1, IFITM3, IFIT2, RAI14, MARCKS, NCOA7, TPM1, EXT1, KRT19, QKI, NPM1, DIAPH2, ZMYND8,
EIF1, ANXA2, S100A9, RPS27A, KIF4A, B2M, RPL32, RPS24, PNRC1, RPL19, NAV1, ENO1, FRMD5, SMC4, SFRP1, DCBLD2, THBS1, SBF2, KPNB1, EZR, HNRNPH1, PJA2, CALM2, SLC38A1, CXCL8,
CTSD, RRBP1, CKAP5, DIAPH3, PLIN2, HNRNPU, RIGI, PRR11, UBE2E2, IER2, RPL31, RPL36A, TNNC1, COL1A2, RPLP2, RPS12, RPLP1, GOLGB1, KLF7, RPS19, IGFBP7, DST, GAPDH, COL1A1, RPL26

Gene set: OTS514_SNU-423
OTS514 perturbation in SNU-423 cell line (Tahoe Therapeutics)
